Organism: Homo sapiens
Source: Harmonizome dataset CMAP Signatures of Differentially Expressed Genes for Small Molecules
Set type: small molecule perturbation
Association: gene-small molecule associations by differential expression of gene following small molecule perturbation
Measurement: gene expression by microarray

Increased expression (100):
- TFEB (transcription factor EB)
- CEBPA (CCAAT enhancer binding protein alpha)
- EPS15L1 (epidermal growth factor receptor pathway substrate 15 like 1)
- CDH6 (cadherin 6)
- APAF1 (apoptotic peptidase activating factor 1)
- FBXO40 (F-box protein 40)
- PPP5C (protein phosphatase 5 catalytic subunit)
- ADAP1 (ArfGAP with dual PH domains 1)
- NUDC (nuclear distribution C, dynein complex regulator)
- LAMC2 (laminin subunit gamma 2)
- SELENOP (selenoprotein P)
- ZNF768 (zinc finger protein 768)
- ZFAND5 (zinc finger AN1-type containing 5)
- FOXL1 (forkhead box L1)
- CTRC (chymotrypsin C)
- SGSM3 (small G protein signaling modulator 3)
- MAU2 (MAU2 sister chromatid cohesion factor)
- CBLN1 (cerebellin 1 precursor)
- CHRNE (cholinergic receptor nicotinic epsilon subunit)
- CLBA1 (clathrin binding box of aftiphilin containing 1)
- C8A (complement C8 alpha chain)
- AAGAB (alpha and gamma adaptin binding protein)
- LAMB4 (laminin subunit beta 4)
- ENOX1 (ecto-NOX disulfide-thiol exchanger 1)
- IQSEC2 (IQ motif and Sec7 domain ArfGEF 2)
- IGLJ3 (immunoglobulin lambda joining 3)
- ZFHX2 (zinc finger homeobox 2)
- MYO9B (myosin IXB)
- IGF2BP3 (insulin like growth factor 2 mRNA binding protein 3)
- KIAA0485
- ZBTB20 (zinc finger and BTB domain containing 20)
- CNGA1 (cyclic nucleotide gated channel subunit alpha 1)
- ALK (ALK receptor tyrosine kinase)
- RXRB (retinoid X receptor beta)
- PTPN1 (protein tyrosine phosphatase non-receptor type 1)
- ZNF76 (zinc finger protein 76)
- ZNF609 (zinc finger protein 609)
- TNFAIP3 (TNF alpha induced protein 3)
- GNRH1 (gonadotropin releasing hormone 1)
- TCF12 (transcription factor 12)
- PTGIS (prostaglandin I2 synthase)
- SLCO2A1 (solute carrier organic anion transporter family member 2A1)
- FGB (fibrinogen beta chain)
- SNTB1 (syntrophin beta 1)
- H4C6 (H4 clustered histone 6)
- NR4A1 (nuclear receptor subfamily 4 group A member 1)
- RB1 (RB transcriptional corepressor 1)
- NPC1 (NPC intracellular cholesterol transporter 1)
- TRMO (tRNA methyltransferase O)
- CRY2 (cryptochrome circadian regulator 2)
- BMP8B (bone morphogenetic protein 8b)
- TAGLN3 (transgelin 3)
- EDA (ectodysplasin A)
- SUSD5 (sushi domain containing 5)
- SBNO1 (strawberry notch homolog 1)
- GON4L (gon-4 like)
- FLI1 (Fli-1 proto-oncogene, ETS transcription factor)
- CNTFR (ciliary neurotrophic factor receptor)
- RAB3D (RAB3D, member RAS oncogene family)
- PRKAR2A (protein kinase cAMP-dependent type II regulatory subunit alpha)
- GPR75 (G protein-coupled receptor 75)
- ENTPD7 (ectonucleoside triphosphate diphosphohydrolase 7)
- BLZF1 (basic leucine zipper nuclear factor 1)
- E2F4 (E2F transcription factor 4)
- PPIAL4A (peptidylprolyl isomerase A like 4A)
- CFAP410 (cilia and flagella associated protein 410)
- COBLL1 (cordon-bleu WH2 repeat protein like 1)
- CHRNA4 (cholinergic receptor nicotinic alpha 4 subunit)
- RUNX1 (RUNX family transcription factor 1)
- TLX2 (T cell leukemia homeobox 2)
- DHRS7 (dehydrogenase/reductase 7)
- RAB3IL1 (RAB3A interacting protein like 1)
- IL12A (interleukin 12A)
- ENPP2 (ectonucleotide pyrophosphatase/phosphodiesterase 2)
- MANBA (mannosidase beta)
- DENND1C (DENN domain containing 1C)
- VDAC3 (voltage dependent anion channel 3)
- IL11 (interleukin 11)
- ZNF688 (zinc finger protein 688)
- FKBP8 (FKBP prolyl isomerase 8)
- CRH (corticotropin releasing hormone)
- PDPR (pyruvate dehydrogenase phosphatase regulatory subunit)
- CES3 (carboxylesterase 3)
- CDK13 (cyclin dependent kinase 13)
- FRMD4B (FERM domain containing 4B)
- KRT2 (keratin 2)
- NOD1 (nucleotide binding oligomerization domain containing 1)
- ZNF334 (zinc finger protein 334)
- NPAS3 (neuronal PAS domain protein 3)
- SPATA6 (spermatogenesis associated 6)
- ANGPTL2 (angiopoietin like 2)
- RPS3A (ribosomal protein S3A)
- IL1RAPL2 (interleukin 1 receptor accessory protein like 2)
- CCDC170 (coiled-coil domain containing 170)
- CCDC40 (coiled-coil domain 40 molecular ruler complex subunit)
- MTCL2 (microtubule crosslinking factor 2)
- MAGI1 (membrane associated guanylate kinase, WW and PDZ domain containing 1)
- CD58 (CD58 molecule)
- WSB1 (WD repeat and SOCS box containing 1)
- SPOCK2 (SPARC (osteonectin), cwcv and kazal like domains proteoglycan 2)

Decreased expression (95):
HOXC4 ANXA2P1 AAAS MGP CASZ1 PRAMEF10 ANKEF1 ARHGEF16 TUBA4B F3 BATF3 HSPB6 BTF3P12 PDE8B ICOS KLF13 LPAR4 GRAMD4 ZNF442 DAGLA STON1 ERO1B FOXRED2 CAMKMT INCENP
CSRP3 H2AJ UBXN8 DRC4 MOCS1 GLS2 FRMPD1 HESX1 ARHGEF38 BEX1 EPHA7 PCOTH ARMCX4 AURKC ZNF675 RAB40A GPC3 CENPO LRFN3 RIBC2 CLIC3 ANOS1 CYB5R2 MAP6D1 ELOA2
TSNAXIP1 CCNA1 GRM4 DSPP JHY EYA3 SPIDR NOL12 RAB33B MTSS2 ANXA10 PKD2L2 KRT34 PAIP2B FAM186A SLC16A6 NEUROD1 ACSL5 CIDEC CNTNAP3B SLC35F6 NABP1 ZNF816 CLDN15 CD3D
RBL1 APOC4 ADAM23 WNT10B ATP8B2 SLC3A1 MCM9 MLYCD DNAI4 TRPV1 CAPN15 NPM3 CARTPT ITGB7 CDON ACE PAQR6 TESPA1 CBLIF ZNF141

Gene set: (-)-atenolol-6725
